TPCN2
Homo sapiens, Harmonizome dataset CM4AI KOLF21J CRISPRi Gene Perturbation Atlas

two pore segment channel 2. This gene encodes a putative cation-selective ion channel with two repeats of a six-transmembrane-domain. The protein localizes to lysosomal membranes and enables nicotinic acid adenine dinucleotide phosphate (NAADP) -induced calcium ion release from lysosome-related stores. This ubiquitously expressed gene has elevated expression in liver and kidney. Two common nonsynonymous SNPs in this gene strongly associate with blond versus brown hair pigmentation.[provided by RefSeq, Dec 2009] (NCBI Entrez Gene Database, 219931)

Set type: gene perturbation
Association: gene-gene perturbation associations by differential expression of gene A following perturbation of gene B
Measurement: gene expression by RNA-seq

Increased expression (253):
HAO2, CAPN3, UPK3B, UTS2B, ABCG5, IQCJ, TNFSF13, CACNA1I, NLRP1, ASIC1, ABCG4, ZAR1L, VPS37D, RPL3L, PCGF1, CPED1, JHY, DPEP3, MS4A6E, MEIS1, H2BC1, SLC22A6, CIROZ, OR1F1, PRELP,
NRN1, P2RY8, TSGA13, HES3, GJA3, RSPH6A, WEE2, GNLY, ZNF492, WDR87, SLC5A8, GRHL3, CD274, PLEKHG7, SOX14, HORMAD1, C3orf22, TDRD9, C9orf152, SLC28A2, KCNE2, MEIKIN, C8orf74, LRRIQ4, F7,
FFAR4, TRIM77, C19orf67, APLN, PAX5, BMP8A, C6orf58, XCL1, ASB12, TNFSF18, B3GNT8, SPDYE8, PLEKHA2, FRG2C, SPRR2F, MLN, IGSF23, UGT2B4, KCND1, HTR3E, F5, ARL14EPL, RIPK4, ROPN1B, C17orf113,
OR52P1, SERTM2, AKAIN1, LHFPL7, NAA80, EIF2S3B, SPMAP1, OXSR1, ROPN1L, GATA4, PARVG, SLC22A8, TMEM236, CATSPER4, GOLGA6L4, ERVFRD-1, EDAR, TRIM69, PCDHB10, DDX47, ZNF99, ZNF98, HCN2, NPNT, LGSN,
HAL, FRK, TIMD4, UTS2, FAS, ARHGEF33, DYM, TLR2, IL5, SYCP2, VTCN1, DCAF12L2, RBM24, TH, DUSP26, RPA4, KLK4, P2RX1, CCL25, RSAD2, CASS4, HTR1B, ROM1, RGR, IFI16,
CALY, PTGDR, MOS, TMIGD2, PLAC8, KMO, CER1, SMKR1, ZNF703, GOLGA6B, CALHM2, KISS1, CDH10, MAMLD1, GABRR3, IRGM, ODF1, PCDHGA8, PRM1, TIPE2, EDN2, DYDC1, EVPLL, ADGRA1, BTNL8,
AQP2, DGCR6, LCN2, RGCC, SHISA8, PRAP1, CYP4A22, SOST, CPLX4, PATL2, ALDH1A1, ZC2HC1B, DCST1, GOLGA8T, IRX4, PRSS22, REM1, SLC10A5, LHX1, LVRN, KLHL41, SPACA3, RNASE1, TMEM132C, ETV7,
ANPEP, RGPD5, CNDP1, ARHGAP40, ITGAL, SERPINB5, ANXA8, MZB1, ANKRD7, ERAP2, TWIST1, PLA2G5, CLDN18, TSHZ2, KCND2, SWSAP1, PLA2G4A, SPINK2, PCDH9, PNMA6A, ZNF469, H4C13, PKLR, CPN1, NECAB3,
CXCL3, POU5F2, GLYCTK, NIBAN1, ATP6V1G1, CDH9, TMEM167A, LZTS1, TRNAU1AP, SMPD2, BRWD3, KCNJ11, CATSPERQ, ZNF404, ZNF222, CERS2, BRINP2, POU5F1B, CCDC60, EDC4, DBNL, CCNC, PDLIM1, RBM19, CKLF,
PVRIG, GFOD2, INAVA, ZNF410, NAPG, NEMF, ZBTB49, MTSS1, DIRAS1, SARNP, NR1H2, PTAR1, P3H3, MPV17, RSRC2, HYCC2, POLA1, EID2B, TADA3, NKTR, KGD4, CNOT10, EFR3B, ALAS1, PACS1,
CGRRF1, PACSIN2, CEP55

Decreased expression (121):
MCMDC2, TINCR, SMAGP, GRIN2C, PTPRR, ZFP36, SNORC, SHANK1, KCNK2, FAM24B, YES1, FER1L6, ASB18, ANKRD34A, PRSS55, BTK, ATAD3C, ICAM1, CARMIL3, LANCL3, TRAF3IP3, TREH, GRIN3B, PXDC1, PLB1,
SEPTIN5, IL11, INSL3, GDF15, LOC124902694, CDH13, ARG1, LCAT, DRC3, UPK1B, PTPRN, TRPC7, CDC5L, FBXO25, PFDN6, ZNF584, LZTR1, POLDIP2, BNIPL, KRABD3, C10orf95, TM6SF2, PAOX, C13orf42, CXCL5,
RAB34, PDE4B, MCL1, ZNF714, THUMPD2, TTC21B, CEBPZ, TPCN2, H2AC13, COL10A1, TCL1B, PSMD8, ZNF624, ABHD14A, ZNF641, UBAP1L, ADGRF3, MOCS1, AEBP2, TMEM154, ZC3HAV1L, ZNF34, DMRTA1, ZNF225, HLCS,
PAQR4, WFIKKN1, ZKSCAN4, DENND1A, IER3IP1, GRM3, XRCC1, ZNF680, RPS6KA5, PRC1, LYSET, PEAK1, TTC8, RTTN, RPL39L, TAGLN, ICAM3, RFX5, RPL26L1, CDC34, PANK3, IGHMBP2, LMTK2, GART, LAMTOR1,
CACHD1, SERPINI1, VAMP2, LASP1NB, ARVCF, APOLD1, ZNF195, KIF1C, RNF208, PIF1, ARHGAP8, HECW1, TRIM25, DCP2, DNAJC7, STARD10, HENMT1, IKBIP, MYLIP, SPDYE1, NUFIP2
